# PPARD KO MOUSE GSE16048 CREEDSID GENE 81 DOWN

Organism: Mus musculus (genes given as human orthologs)
Source: ChEA3 benchmark signatures
Content: genes that go down after a single transcription factor is knocked out, knocked down or overexpressed (GEO study)

Genes (185):
ING2, CLPS, RAB6B, RGS16, NYNRIN, HAPLN1, GJB2, CDH22, KRT10, PTPRT, CBS, SOWAHA, HSPB1, H2BC21, SMOC1, MYBPH, PNLIPRP1, RAB37, CNTN1, LINGO3, PRSS1, EGR1, PRSS2, FFAR4, DEGS2,
GC, PLA2G1B, LDLRAD3, APOF, CLDN6, SPSB4, SPAG1, KLF15, CLDN11, CBLN4, SLC6A17, TSPAN2, DUSP4, GPD2, TFF2, PNLIP, RNASE1, LANCL3, ST6GALNAC6, LOXL2, CELA1, CPB1, SLC7A2, ARHGAP36, SPOCK1,
ITGB8, DAPL1, HCAR1, JUP, CNTNAP2, CCN2, MGP, ADORA1, CTF1, TH, MSLN, GCGR, CSMD2, PNLIPRP2, CPA2, CELA3B, CTRB1, ADGRB3, REG3G, TUBB4A, GHSR, AARD, SLC25A5, PDYN, INSRR,
PRSS3, ZG16, KRT19, PRSS3P1, KCTD15, MBOAT1, NNAT, HHEX, MANSC1, TMEM151B, MYO15B, ITPR3, DMBT1, SHISA2, TOX, EDN3, ETV1, PTF1A, MTSS2, CHD5, IGF2, TAT, TEX15, CPA1, GSTA4,
ITIH4, FGF2, SLC30A8, PLCXD3, SYCN, CTRC, SCN1B, ANPEP, BLNK, PROM1, TNR, PDIA2, FEV, CEL, SLC4A5, SLC38A5, HSPB8, KLK1, LIX1L, GSTM2, HSPA12B, SLC26A1, CADM1, NPAS3, KLHL13,
KCNK16, LRP4, MLXIPL, REG3A, S100A4, IFITM2, ANXA3, ERP27, GCNT1, VIPR1, ADH1A, MLPH, CTRL, NID2, CLU, RORC, SLC28A2, FXYD6, CABP7, NAALADL1, ARG1, EMID1, UNC5C, FRAS1, PAPPA2,
ADAM32, NEURL1B, SNHG3, LRP5, HDAC6, PCDHB9, MGAM, SGCD, NT5DC2, CLDN4, AMY1A, S100A6, COL27A1, PCSK9, GP2, KHK, FXYD3, CHIC2, VSNL1, FHOD3, SLC12A7, CUZD1, QPCT, CELA3A, KCNJ12,
GRIA2, PCP4, DACT1, CELA2A, UCN3, FRZB, FAP, H1-4, KCNH1, NECAB2
